Organism: Homo sapiens
Source: Enrichr library HDSigDB Human 2021
Set type: gene signatures collected for Huntington's disease research
Resource: https://www.hdinhd.org/

Genes (25):
PLP1, EIF3A, YBX1, RPS20, GAPDH, FABP7, ANKRD12, CASP8AP2, MAP1B, PAPSS1, PLXNA2, S100A13, MMP16, TUBA1B, NCALD, SNX14, RPS15, ARGLU1, GPR37L1, CD9, TUBA1A, GNAS, GPM6A, EDNRB, RPS19

Gene list: Genes Changed In Spinal Cord Vs Brain Derived OPCs (scRNA-seq) PMID30078729
Study: PMID:30078729
